Polydatin
Homo sapiens, Enrichr library LINCS L1000 Chem Pert Consensus Sigs

Set type: genes differentially expressed after treatment with a drug or compound
Resource: https://maayanlab.cloud/sigcom-lincs/#/Download

Up-regulated or higher (247):
ADAMDEC1 ADM AHR AKR1C3 ANKRD46 APOLD1 AQP3 ARHGEF3 ARMCX6 ARNT2 ARPP19 ASPN ATP2B2 ATP5MF AZGP1 BANK1 BCL2L1 BET1 BTBD3 BTG3 C1D C1QA C3 CA11 CALML5
CAPZA2 CCL17 CCN2 CCNA2 CD34 CD40 CD58 CD59 CD74 CD79B CD9 CDK1 CDKN2C CDKN3 CHN1 CKS1B CKS2 CLCA2 CNIH1 CNN3 COL11A1 COMMD3 COPS2 CP CPB1
CRIM1 CSTA CTNND1 CTSK CXADR CXCL10 CXCL13 CXCL14 CXCL9 CYB5A CYTL1 DCK DCTN3 DCUN1D4 DEPP1 DERA DIPK1A DLC1 DLGAP5 DNAAF2 DOCK4 DPM1 DPM3 DSC3 DUSP11
E2F2 EHD3 EMP1 EMX2 ENPP2 EVI2A FABP4 FEZ1 FGFR2 FLT1 FRMD4B FRZB FSD1 FXYD3 GABRP GIMAP4 GJA1 GLRX GMNN GNG10 GNG11 GPNMB GRB7 GRIA2 GUCY1A1
GUCY1B1 HAT1 HLA-DRA HOPX HOXB2 HPGD IGF2BP3 IL1RN ITGAE ITGAV IVNS1ABP JAG1 JUP KLK5 KMO KRAS KRT13 KRT14 KRT15 KRT16 KRT17 KRT19 KRT5 KRT6A LSM1
LYPD3 LYZ MAD2L1 MAPK6 MEIS1 MEST MFAP5 MITF MOB4 MREG MYBPC1 NDUFB6 NNMT NOP10 NPY NSG2 NSL1 NUSAP1 NXN P2RY14 PCLAF PCLO PCNA PDCD10 PDE2A
PDGFC PDHX PEG10 PERP PFDN4 PIK3CA PIP PKM PLA2G4A PLCB1 PMM2 PMP22 POLB POLE2 POLE3 POP4 PPP1R3C PRDX4 PRKACB PRSS23 PSMA2 PTPRM PUDP PXDC1 RAB33A
RAB38 RANBP6 RBX1 RCAN2 RFTN1 RGCC RGL1 RGS2 RIN2 RMI1 RNF128 RNF6 RRM2 RRS1 RTN1 S100A2 S100A8 S100A9 SAP30 SAR1B SDC4 SERPINB5 SERPINI1 SGK1 SLC14A1
SLC1A1 SLC26A2 SLC2A5 SLC31A2 SLC6A8 SMAD1 SMC1A SMC2 SNAP25 SNRPB SNRPG SPRR1A SPRR1B SPRY1 SRGN SS18L2 STATH STMN4 STOML2 TCF4 TFAP2A TFEC TIMM8B TIMM9 TIMP3
TM2D3 TM4SF1 TMEM14A TMSB15A TNFSF10 TNS3 TP63 TSPAN13 TTC33 TYMS UBA2 UBE2L6 VBP1 VCAM1 VOPP1 VPS72 WASF1 YTHDF1 ZCCHC10 ZCCHC2 ZNF267 ZNF395

Down-regulated or lower (246):
WFDC1, MBOAT7, OPLAH, SLC5A6, CEACAM5, CYP4F3, GSE1, LTA4H, HAUS2, CTH, HMOX1, CYBA, ITGA4, COL9A2, NRCAM, TFF3, DNMBP, TSPAN8, FCN1, ZBTB18, DIAPH2, NOD2, HK3, RPL36, EEF1D,
CRYBG1, SRPX, AZIN1, ADH5, LGALS3BP, SPOCK2, TNFAIP3, BPHL, NDRG1, COL1A2, CAPG, GNA14, VASH2, HSPB8, CHP1, ADAM28, LCP1, PARM1, PCYOX1, TBL1X, MYB, CREB3L2, SFTPC, ETS1, NAAA,
SERINC5, LEFTY1, PBX3, SERPINA5, ASCL1, CRYBG3, LAMA3, MMP3, DDIT4, IL1R1, ESRP1, CXCL2, TCF7, NOTCH2NLA, HP, MKNK2, CDK5RAP3, HMGCS1, GREB1, ATP10B, GFPT2, COL9A3, PDZD8, SLC25A28, SFTPA2,
PABPC3, ANXA6, TARP, SLC39A4, IL6, ATP2A3, POPDC3, DLK1, LIPG, WWTR1, DDX3Y, CTSA, LCK, CALCA, ERP29, SQLE, HSPA5, RNF43, FLNC, OGA, SPINK1, SPATA20, ANKRD11, FBP1, SELL,
TRPM4, ZNF160, MTMR11, RBP1, BAHCC1, MPO, ANK2, MAOB, SLC67A1, GSTM3, PCM1, TUBB2A, NPIPB3, INSR, STAR, SELENOW, CRISPLD2, ZBTB38, PHLDA2, SCRIB, ZNF589, CXCL8, TXNIP, MGLL, CPT1A,
KDM5D, GOLGA8H, FABP1, PEG3, PCCA, KDM3A, MATN2, SFTPB, ARHGAP45, ATP2A2, CAPN6, PUF60, HAL, C4BPA, SLC1A4, IFT122, CSRP1, CES1, PTBP1, IKZF1, TCFL5, SATB2, STC1, SIDT1, TMBIM6,
CPSF1, CDV3, OBSL1, PGLS, HNRNPH1, TTC39A, FBXO21, THBS4, CPS1, ASS1, FYB1, CORO1A, EPHB2, SCUBE2, SORD, XPOT, AXIN1, RBM34, YWHAZ, RBM39, DHRS2, SERPINA3, STEAP1, PPP1R13B, CACNA2D2,
EIF1AY, NKX2-1, MYO15B, PTX3, LYN, CHFR, LSS, UBE3B, FUS, STK10, FNBP1, L1TD1, OLFM4, NID1, AOC1, CXCL1, DHCR24, ZNF721, F3, MLPH, NBPF10, NPDC1, PGGHG, CXCL3, SLIT2,
NOSIP, MAN2C1, NAV2, LAMC2, TFCP2L1, ALDH2, BEX3, SRSF6, VPS28, NPIPA1, SCD, SERPINA1, TOMM20, AACS, SEC31A, TSPYL5, WDR6, SORL1, LPCAT1, LAMA2, POLG2, CD302, DIRAS3, OLFM1, LTBP3,
PAK1, C7, MAP2K6, DGAT1, TBX3, RPS4Y1, TP53, AVIL, ANO10, TFF1, G0S2, CIRBP, EIF5A, SPG7, PEBP1, ATP8B1, UBR5, IL6ST, LCN2, PWWP3A, METRN
